# ABT-239

Organism: Homo sapiens
Source: Enrichr library LINCS L1000 Chem Pert Consensus Sigs
Set type: genes differentially expressed after treatment with a drug or compound
Resource: https://maayanlab.cloud/sigcom-lincs/#/Download

Up-regulated or higher (246):
ABHD6, ACADVL, ACP5, AGL, AK1, AKR1B1, ALCAM, ALDH1A3, ALOX5, AMIGO2, AMPD3, ANPEP, APBA2, AQP3, ARG2, ARHGAP6, ARID1A, ARNT2, ARPC1B, ASPH, ATP6V0E2, ATP9A, ATXN10, BEX3, BEX4,
C1QA, C1QB, CAMK2N1, CCL19, CCNB2, CCP110, CCR2, CD27, CD3D, CD40, CD44, CD74, CDC25B, CDC42EP4, CDKN2A, CEACAM6, CHFR, CHGB, CHMP4A, CHMP6, CLEC10A, CLEC7A, CLGN, COL16A1, COL6A2,
COL6A3, COTL1, CRABP2, CSGALNACT1, CTSZ, CXCL1, CXCL13, CXCL9, CYP1B1, DEGS1, DHCR24, DHTKD1, DPYD, DUOX2, ECHDC3, EIF3B, EIF5A, ELOVL6, ENAH, EPHX2, ESYT1, EXT1, FADS1, FADS2, FARP1,
FASN, FBN2, FHOD3, FOXE1, FYB1, FZD2, G0S2, G6PD, GABRE, GALE, GALNT7, GNG11, GOLGA8A, GPRC5C, GREM1, GZMK, HAT1, HLA-DPA1, HLA-DQA1, HMGA2, IARS2, IDH2, IFI16, IFITM3, IFRD2,
IKBKE, IL11, IL27RA, IL7R, INHBA, IRS2, ITGA3, ITGB1, ITGB2, JAK1, JCHAIN, KCNJ16, KCNK3, KCTD12, KLK3, KRT13, KRT14, KRT15, KRT17, KRT18, KRT19, KRT7, KYNU, LAMP3, LAPTM4B,
LDLRAP1, LGALS2, LGR4, LIMCH1, LPAR6, LSM5, LTB, LUM, LXN, LY96, LYST, LYZ, MAF, MAN2A1, MAP3K3, MARCKSL1, MB, MFSD1, MICALL2, MLXIP, MMP7, MNS1, MYBL1, MYH2, NACC2,
NAV2, NBL1, NDN, NETO2, NINL, NKX3-1, NR3C1, NR4A2, NRIP1, NRP1, OLFM4, P3H2, PACSIN2, PACSIN3, PAN2, PASK, PDLIM4, PDZK1IP1, PEG10, PER3, PGD, PIEZO1, PIK3CD, PIP, PLXNA1,
POU2AF1, PPP2R3A, PRKACB, PRKCA, PRR15L, PSIP1, PTPN13, PXDN, RAB38, RAD51C, RBPMS, RIN2, ROBO1, SELENBP1, SEMA3C, SEPHS1, SERPINE2, SFRP1, SGK1, SIRPA, SLC37A4, SLC4A4, SLC6A8, SLCO3A1, SMARCA1,
SOAT1, SOX11, SPARC, SPART, SPHK1, SPINT2, SREBF1, STAT1, STK10, SUN1, SVIL, SYNE1, TACSTD2, TAL1, TAX1BP1, TBC1D4, TBC1D9, TBL1X, TBX3, TESK1, TFAP2C, TFPI, TFPI2, TGFA, TGFB1,
TGM2, THAP11, TM4SF1, TMEM158, TMX4, TNC, TNIK, TNNC2, TOP2A, TPCN1, TRIB3, TSPAN4, TSPYL5, UBAC1, UBE2E3, USP13, VEGFC, WIPF1, WNT5A, ZFPM2, ZNF331

Down-regulated or lower (247):
TANK, TIPRL, MYCN, CYB5A, PLA2G2A, BRD2, GUCY1A1, RPL36, HSD17B2, IFI27, POLE2, CYP2J2, IL17RB, AGR2, SCGB2A1, NAT1, SH3YL1, ENOPH1, CHEK2, SYBU, ACTR10, MT1E, SELENOP, EIF1AY, GPM6A,
GSTO1, MT3, STK38L, SPRY1, PODXL, TBCA, CSRP2, TMEM14A, ADH5, ARL4A, LYPLA1, CLDN10, SMYD3, RGS4, APOC3, TFF3, TMEM176A, RBBP8, LYRM4, SOD1, TDO2, SCYL3, CDKN3, GAS7, HEXB,
MYB, MEIS1, AQP4, EMX2, AOC1, CST3, SYT1, MT1M, ANXA2, PAQR6, ASCL1, BAALC, TP53I3, TXNL1, EGLN3, RAB11FIP1, ETNK1, LPL, NSA2, HEY2, NPM1, GAB2, PLPP1, FABP5, GPX7,
SEPHS2, CP, HP, SCRG1, TTR, CTNNA2, MAMLD1, TUBB2A, BPHL, AQP1, SNAP25, FOXD1, ECM2, TCF4, ATF3, SCG5, DEPP1, HTRA1, ALKBH1, NUDT9, KIAA0040, KHDRBS3, FGA, EPHB3, FAM107A,
PSMA3, CXCL3, NDUFA8, ACKR3, HAL, RGS2, TWIST1, FOXG1, TIMM9, PKP2, ITGAE, CPT1A, CA12, GJA1, ECI2, GAD1, BTG1, TUBB2B, PLCE1, VSNL1, RIOK2, VDAC1, ITGB1BP1, GAS1, HEPH,
RHOB, CALB1, C4BPA, ORM1, MAP7, LGALS3, CRIP1, SLC27A2, IDE, CDH17, PTGIS, ID2, HOPX, SLPI, MECOM, MSX1, EMP1, PDZD2, PDZK1, SLC15A2, HSD17B11, FABP1, TXNIP, PSMA5, LRRC17,
FBXL12, NPTX2, ADM, HOXB6, DNAJA3, AQP9, CD58, MFAP3L, MRPS30, EIF1B, MATN2, SGCB, SERPINA1, LMO4, TENT5A, HSP90AA1, PSMA6, SCGB2A2, DMD, SPINK1, TBCE, TMSB15A, TYRP1, ERAP2, RPRD1A,
JAM2, FABP7, CXCL8, SCD5, PPA1, MYRF, GPM6B, ARG1, ELOB, ANGPT1, UGT2B15, HMGCS2, ACYP2, SPARCL1, WIF1, GATA6, PIP5K1B, EAF2, LGALS4, IL2RA, NRN1, ENC1, ASPA, MYOF, SPON1,
SLC12A2, BCL2L14, GAPDH, SORBS1, CCNB1, LAMP5, RPL14, CXCL14, ACSL5, EAPP, AKR1C3, GLUL, GNAI1, ACOT13, HILPDA, FNTA, COX5A, GCH1, TCTN2, TSPAN6, PIR, CXCL10, RBM34, ADGRL3, APBB2,
DYNLL1, NCALD, CEACAM5, SLC26A2, FAM3C, FMOD, HMOX1, FKBP1B, SNX11, E2F2, APOD, PIK3C2B, KLF5, NDUFB5, MNAT1, ESR1, PLEKHF2, PPP2R2B, PROM1, GPC3, CLU, FGF9
